CPC006 PL21 6H-BRD-K54256913-10.0
Homo sapiens, Enrichr library LINCS L1000 Chem Pert

Set type: genes differentially expressed after treatment with a drug or compound
Resource: https://clue.io/

Up-regulated or higher (96):
- ACOT13 (acyl-CoA thioesterase 13)
- ADCYAP1 (adenylate cyclase activating polypeptide 1)
- AFF1 (ALF transcription elongation factor 1)
- AJAP1 (adherens junctions associated protein 1)
- AKIRIN2-AS1
- AKR1C3 (aldo-keto reductase family 1 member C3)
- ANKRD36BP2 (ankyrin repeat domain 36B pseudogene 2)
- APAF1 (apoptotic peptidase activating factor 1)
- APOOL (apolipoprotein O like)
- ARG2 (arginase 2)
- ARHGEF40 (Rho guanine nucleotide exchange factor 40)
- ASB1 (ankyrin repeat and SOCS box containing 1)
- ATP5MJ (ATP synthase membrane subunit j)
- AURKA (aurora kinase A)
- BAD (BCL2 associated agonist of cell death)
- BAHCC1 (BAH domain and coiled-coil containing 1)
- BMAL1 (basic helix-loop-helix ARNT like 1)
- BTN3A1 (butyrophilin subfamily 3 member A1)
- C6orf62 (chromosome 6 open reading frame 62)
- CADM4 (cell adhesion molecule 4)
- CARD9 (caspase recruitment domain family member 9)
- CASP10 (caspase 10)
- CD40 (CD40 molecule)
- CD47 (CD47 molecule)
- CD63 (CD63 molecule)
- CD84 (CD84 molecule)
- CDKL5 (cyclin dependent kinase like 5)
- CFH (complement factor H)
- CIB2 (calcium and integrin binding family member 2)
- CLCNKB (chloride voltage-gated channel Kb)
- CLDN9 (claudin 9)
- CLEC4A (C-type lectin domain family 4 member A)
- CNIH1 (cornichon family member 1)
- CNTLN (centlein)
- COL2A1 (collagen type II alpha 1 chain)
- COX7A2 (cytochrome c oxidase subunit 7A2)
- CREBL2 (cAMP responsive element binding protein like 2)
- CRIM1 (cysteine rich transmembrane BMP regulator 1)
- CXCL10 (C-X-C motif chemokine ligand 10)
- CYP51A1 (cytochrome P450 family 51 subfamily A member 1)
- DAXX (death domain associated protein)
- DDX27 (DEAD-box helicase 27)
- DMPK (DM1 protein kinase)
- DMWD (DM1 locus, WD repeat containing)
- DNAJC1 (DnaJ heat shock protein family (Hsp40) member C1)
- DOCK6 (dedicator of cytokinesis 6)
- DPM2 (dolichyl-phosphate mannosyltransferase subunit 2, regulatory)
- DRD2 (dopamine receptor D2)
- EGFR (epidermal growth factor receptor)
- ELMO1 (engulfment and cell motility 1)
- EPOR (erythropoietin receptor)
- FBRS (fibrosin)
- GAPDH (glyceraldehyde-3-phosphate dehydrogenase)
- GNAO1 (G protein subunit alpha o1)
- GOLGA2 (golgin A2)
- GPATCH3 (G-patch domain containing 3)
- GPR25 (G protein-coupled receptor 25)
- GRK3 (G protein-coupled receptor kinase 3)
- GSTA1 (glutathione S-transferase alpha 1)
- GUCA2B (guanylate cyclase activator 2B)
- H2AC8 (H2A clustered histone 8)
- H2BC8 (H2B clustered histone 8)
- HADHA (hydroxyacyl-CoA dehydrogenase trifunctional multienzyme complex subunit alpha)
- HROB (homologous recombination factor with OB-fold)
- HTR5A (5-hydroxytryptamine receptor 5A)
- IDH1 (isocitrate dehydrogenase (NADP(+)) 1)
- IGHM (immunoglobulin heavy constant mu)
- IL17RC (interleukin 17 receptor C)
- INPP5D (inositol polyphosphate-5-phosphatase D)
- ITCH (itchy E3 ubiquitin protein ligase)
- ITGB5 (integrin subunit beta 5)
- MAPKAPK2 (MAPK activated protein kinase 2)
- MYL9 (myosin light chain 9)
- NR0B1 (nuclear receptor subfamily 0 group B member 1)
- NTRK2 (neurotrophic receptor tyrosine kinase 2)
- NVL (nuclear VCP like)
- OXCT1 (3-oxoacid CoA-transferase 1)
- PLEKHH3 (pleckstrin homology, MyTH4 and FERM domain containing H3)
- PRUNE1 (prune exopolyphosphatase 1)
- PSME2 (proteasome activator subunit 2)
- RECK (reversion inducing cysteine rich protein with kazal motifs)
- RPN1 (ribophorin I)
- SMC3 (structural maintenance of chromosomes 3)
- TADA3 (transcriptional adaptor 3)
- TBC1D1 (TBC1 domain family member 1)
- TFDP1 (transcription factor Dp-1)
- TMEM106C (transmembrane protein 106C)
- TMEM63A (transmembrane protein 63A)
- WDR26 (WD repeat domain 26)
- ZNF407 (zinc finger protein 407)
- ZNF783 (zinc finger protein 783)
- ZNF787 (zinc finger protein 787)
- ZNF79 (zinc finger protein 79)
- ZNHIT2 (zinc finger HIT-type containing 2)
- ZNHIT3 (zinc finger HIT-type containing 3)
- ZNHIT6 (zinc finger HIT-type containing 6)

Down-regulated or lower (61):
- AASS (aminoadipate-semialdehyde synthase)
- ACKR1 (atypical chemokine receptor 1 (Duffy blood group))
- ADAMTS7 (ADAM metallopeptidase with thrombospondin type 1 motif 7)
- ALOX5AP (arachidonate 5-lipoxygenase activating protein)
- ANO10 (anoctamin 10)
- AP3D1 (adaptor related protein complex 3 subunit delta 1)
- ARID3B (AT-rich interaction domain 3B)
- ASMT (acetylserotonin O-methyltransferase)
- ASRGL1 (asparaginase and isoaspartyl peptidase 1)
- ATP1A1 (ATPase Na+/K+ transporting subunit alpha 1)
- ATXN7L1 (ataxin 7 like 1)
- BATF (basic leucine zipper ATF-like transcription factor)
- BAX (BCL2 associated X, apoptosis regulator)
- BUB1 (BUB1 mitotic checkpoint serine/threonine kinase)
- C11orf71 (chromosome 11 open reading frame 71)
- C14orf93 (chromosome 14 open reading frame 93)
- CAPN9 (calpain 9)
- CAPNS1 (calpain small subunit 1)
- CAPRIN1 (cell cycle associated protein 1)
- CASP6 (caspase 6)
- CCL18 (C-C motif chemokine ligand 18)
- CD40 (CD40 molecule)
- CDK10 (cyclin dependent kinase 10)
- CELF2 (CUGBP Elav-like family member 2)
- CLN8 (CLN8 transmembrane ER and ERGIC protein)
- COCH (cochlin)
- COPS8 (COP9 signalosome subunit 8)
- CPA2 (carboxypeptidase A2)
- CPNE6 (copine 6)
- CRHR1 (corticotropin releasing hormone receptor 1)
- CROCC (ciliary rootlet coiled-coil, rootletin)
- EED (embryonic ectoderm development)
- EFHD1 (EF-hand domain family member D1)
- FLNA (filamin A)
- FLT1 (fms related receptor tyrosine kinase 1)
- FOLH1 (folate hydrolase 1)
- GABBR2 (gamma-aminobutyric acid type B receptor subunit 2)
- IKBKE (inhibitor of nuclear factor kappa B kinase subunit epsilon)
- IL13RA1 (interleukin 13 receptor subunit alpha 1)
- ITGB4 (integrin subunit beta 4)
- ITPR1 (inositol 1,4,5-trisphosphate receptor type 1)
- KIF20A (kinesin family member 20A)
- KXD1 (KxDL motif containing 1)
- MBNL1 (muscleblind like splicing regulator 1)
- MTERF3 (mitochondrial transcription termination factor 3)
- NCK2 (NCK adaptor protein 2)
- NPHP4 (nephrocystin 4)
- NRF1 (nuclear respiratory factor 1)
- NRIP3 (nuclear receptor interacting protein 3)
- NUBP2 (NUBP iron-sulfur cluster assembly factor 2, cytosolic)
- PRCP (prolylcarboxypeptidase)
- PTK2 (protein tyrosine kinase 2)
- PTPRF (protein tyrosine phosphatase receptor type F)
- PWP1 (PWP1 homolog, endonuclein)
- RBM15B (RNA binding motif protein 15B)
- REX1BD (required for excision 1-B domain containing)
- RIPOR1 (RHO family interacting cell polarization regulator 1)
- SKIC2 (SKI2 subunit of superkiller complex)
- SMNDC1 (survival motor neuron domain containing 1)
- SORBS3 (sorbin and SH3 domain containing 3)
- SPICE1 (spindle and centriole associated protein 1)
